# Genes Down-Regulated In OPCs Of R6/2 Vs WT PMID32681824

Organism: Homo sapiens
Source: Enrichr library HDSigDB Human 2021
Set type: gene signatures collected for Huntington's disease research
Resource: https://www.hdinhd.org/

Genes (40):
ABHD2, AKT3, ANKRD11, APOE, ARHGAP31, ATP2B1, BACH2, CACNA2D3, CD81, CD9, CHST9, CKB, CRLF3, CSPG5, CST3, EDNRB, EMID1, EPN2, GPC5, GPM6B, GPR37L1, KCNQ3, KCNQ5, NPAS3, NXPH1,
PCP4, PDE10A, PDGFRA, PENK, PPIB, PPP3CA, PRKD1, PTN, PTPRZ1, RGS9, SERPINE2, SPAG5, THSD7A, TMEM108, VCAN

Study: PMID:32681824
